# Cell-essential genes in IMR-32

Organism: Homo sapiens
Source: BioGRID ORCS
Library: Avana (CRISPRn, knockout, Cas9)
Format: Pool, negative selection
Genes scored: 17670
Analysis: CERES
Hit criterion: Score.2 (FDR) < 0.05
Study: Meyers RM (2017), PMID 29083409

To identify gene hits at an FDR < 0.05, ORCS estimated FDRs for the CERES Avana dataset using customized gold-standard positive and negative sets of genes. The custom positive set included genes essential in at least 90% of cell lines in both the CERES Avana dataset (PMID:29083409) and the 10 lines included in Bertomeu et al. (PMID:29038160). The custom negative set included genes essential in zero cell lines from one of the two datasets and in <=10% of the other dataset.

Hits (1315):
WEE1, RAN, CDCA8, POLR2L, TBC1D3C, RPL23, NIP7, PSMB3, RPL37, PSMB6, TXNL4A, YRDC, RPL12, RPS20, CDC123, PSMD7, ZMAT2, SNRPD1, HAUS1, COPB1, POLR2J, AARS1, RRM2, GINS2, MASTL,
DONSON, SNRNP200, SARS1, PSMA6, CHAF1B, BUB3, EEF2, RPL9, SFPQ, RPL4, PSMA3, ORC6, POLR2I, LSM2, RPS29, PAFAH1B1, RPS13, KARS1, EIF2S1, CDK1, CDC20, CDT1, FAU, RPS8, RPS11,
PSMD14, POLR2D, PSMD6, RPL11, BUD31, POLE2, SUPT6H, FARSB, WDR75, PRPF19, CPSF4, CDC27, PCNA, RACK1, CDC5L, PSMA1, SF3B3, FCF1, SS18L2, KIF11, RBM22, RPS6, MMS22L, RPA2, PHF5A,
PRELID1, CDC45, THAP1, NUP93, SPC24, DDX56, SYS1, ANKLE2, LUC7L3, XRCC6, DHX37, MED30, CENPW, SRSF2, SNRPB, POLR2B, SNRPF, SMC2, SAP30BP, MAK16, YARS1, POLR2A, WDR43, RRM1, CCT4,
ETF1, MED11, PLK1, INTS11, NCAPG, UTP4, RPL10A, RPL19, ESPL1, TOP2A, SNRPA1, RPS9, CDC7, RFC3, ATP6V0C, NDC80, TARS1, HEATR1, SF3A1, CCT3, SNW1, UTP15, NEDD1, MTBP, RUVBL1,
HNRNPH1, POP5, H3C15, SSU72, TBC1D3H, LRR1, SRSF7, SF1, PUF60, TSR1, GINS1, PCF11, KPNB1, TRMT112, RPP21, EXOSC8, RAD21, POLD3, POLR1C, COPB2, DDX49, NIFK, VCP, SNRPE, RPS19,
SMU1, RACGAP1, RPL8, WDR1, RNPC3, PRPF8, BUD23, PMF1, NARS1, TMED7, NOC3L, RPS25, NUF2, RNGTT, RPL18, PSMB5, PSMB4, NFS1, XAB2, RPL32, SF3B4, SLU7, NOP56, RPS3, XPO1,
TIMELESS, RPS15A, CHMP4B, RUVBL2, DTYMK, CDK7, NCBP2, RMP64, CDC16, CDC23, EIF2B3, NUP43, SMC4, RPLP0, DDB1, PSMA2, EIF3E, H2BC11, RPA1, PPWD1, HNRNPK, CCND1, NUP205, RPL24, PRPF38B,
DDX41, MIS18BP1, CENPN, ECT2, PSMD3, ATP6V1B2, RPL7, MCM7, EIF3CL, AIRIM, ATP6V0B, PSMA5, RFC2, SF3B1, CFAP298, DDX24, IK, RPS28, SF3A2, CDC6, COPA, PSMD4, BRF2, HSPE1, TRAPPC1,
DUT, SCFD1, SRSF3, RPL27A, PRPF31, ALG11, RPL35, LSM7, SMG1, UBL5, URB1, RRP15, GUK1, EBNA1BP2, BUB1B, DNAJC9, BCLAF1, PRPF38A, PSMA7, PRIM1, NMD3, INTS9, PDRG1, MAD2L2, WBP11,
CPSF1, CHMP2A, MTREX, SNRPD2, WDR74, RPAIN, CCNA2, CIAO3, ANAPC2, CHEK1, RBM39, CLNS1A, RSL24D1, RPP40, DTL, KRI1, BRIX1, EXOSC10, RAE1, SNRPG, MED8, RPL5, GTF2B, KIF18A, TUT1,
BIRC5, SPC25, MYC, UTP20, BORA, TINF2, SEC13, PPP1R8, EIF5, RPL14, TONSL, LSM8, EIF3A, HSPA5, PELP1, TXN, RPLP2, PSMC3, SDE2, NACA, GNL2, SUPT5H, QARS1, RPS24, HNRNPC,
OR4F4, SMN2, ST20-MTHFS, RPAP1, RNPS1, RPP30, RPL13, DYNLRB1, ANAPC11, CTCF, INTS3, SF3B5, ESF1, PABPC1, POLR2C, EIF3M, ZNF830, RPL31, PPP2CA, TRRAP, RPL7A, COPS6, ARCN1, MCM5, HSPA9,
ELOB, SNRNP27, GSPT1, U2AF2, ECD, TPX2, SYF2, YKT6, DHX8, RRS1, DNAJC17, RPS3A, EIF3H, INTS5, TUBGCP2, NDUFS5, PDCD11, SAE1, RPS27A, MCM2, ZNHIT2, CDAN1, CENATAC, HAUS5, SNAPC3,
HARS1, EIF3I, CWC22, SF3A3, EIF3B, SLC7A6OS, CRNKL1, DYNC1H1, ZNF676, NUP133, DDX27, SNIP1, TAF6, FOXD4, CCDC86, FBL, RPS16, CENPH, SPOUT1, MIS18A, DYNC1I2, TERF2, GPN2, EIF3G, MYCN,
PPP2R1A, DARS1, COX17, SRP54, PSMD2, NAA50, RBM8A, PSMD1, PSMB2, SNRNP25, DCTN6, SSRP1, POLR3A, ACTR1A, TUBB, TRAPPC3, RCC1, NOP58, SRBD1, RPL36, CARS1, SNAPC1, PAXBP1, ALDOA, MVD,
POLR2K, EIF3D, RPL37A, CDK11A, SEM1, NOB1, LSG1, CHMP6, ATP2A2, NEDD8, POLR1F, RGPD6, RBBP8, ATP6V1A, EIF6, U2SURP, MARS2, RBM25, AURKA, CACTIN, MCM4, POLR2E, FMC1-LUC7L2, RIOK2, SULT1E1,
CLTC, CNOT3, NOP10, DDX47, ANKRD20A2P, CDK9, PCBP2, STIL, POLD1, CHERP, TANGO6, WDR12, RRP12, ABHD13, CAPZB, CSTF1, NOL9, YARS2, PSMC6, RPS14, EXOSC2, RPL17, RPA3, SRRM1, POLR1A,
CHD4, SMC3, SRSF11, EXOSC4, EXOSC6, CENPK, CLSPN, WDR5, KIF23, MED6, TCP1, TOMM22, PPP1R15B, ISCU, SEC61A1, CPSF2, MRPL21, PSMA4, UBTF, POLA2, RPL26, LSM3, ATP6V1F, ANAPC4, USP36,
GEMIN5, PRPF6, KIN, SBNO1, UFD1, VPS41, SBDS, ZBTB11, LYRM4, PSMC5, PSAT1, ZNF492, JAZF1, POLE, WDR82, CEP192, PWP2, GATA3, YJU2, MED17, DAD1, UBA2, EIF1AD, IPO7, FIP1L1,
CKAP5, ERH, NUS1, EXOSC3, COG3, PAK1IP1, NLE1, AURKB, NOL10, THOC1, IMP4, IPO11, WARS1, SF3B2, EPRS1, RPL27, RBM28, PSMD13, TICRR, PSMC2, HDAC3, EP400, DSN1, ORC1, PDCD2,
GPN1, PCBP1, ISY1, DPAGT1, SMARCB1, POLR3K, COX7C, NOP14, DMAP1, ZMAT5, HAUS6, CDCA5, PFDN2, NFYC, SAP18, MDN1, HAUS4, NOP2, SASS6, SNU13, NRDE2, GARS1, GINS3, SNRPC, EIF4E,
CSTF3, BMS1, NOC4L, DDX54, HAUS3, MRPL33, TRAPPC4, MED4, DDX1, CTNNBL1, CCT2, PRC1, RPL3, NCBP1, SPCS2, ARL2, TRAPPC8, TRA2B, WDHD1, RBBP5, SNAPC5, LTO1, NCAPD3, SON, RPS17,
UBE2M, AAMP, RPL23A, IARS1, MARS1, RABGGTA, POLR3B, PRPF40A, ICE1, PDAP1, SNRNP70, DDX55, RPS12, UPF2, TERF1, BYSL, NXT1, LONP1, RPS5, RPL6, DCLRE1B, NUTF2, HINFP, PMPCB, AHCTF1,
ALG14, MRPS23, LSM6, ZNF559, CDC42, RRN3, WDR18, ZPR1, NUP214, DHDDS, SNRPD3, DHX15, INTS6, DDX10, SMG5, NUDT21, PLK4, AK6, YBX1, SINHCAF, NCAPG2, CCT5, RABGGTB, POLR2H, CIAPIN1,
CUL2, NOP16, NVL, RSL1D1, U2AF1, SMNDC1, TBCC, OTOP1, CHAF1A, PLA2G10, H2BC13, UPF1, USPL1, RUMY2, CCDC174, COPS5, MPHOSPH6, COPG1, STX5, MEPCE, UQCRH, GTF3A, RAD51, PRPF3, UBE2D3,
UTP11, ZNG1B, MRPL57, RPS18, GRPEL1, H2AC20, EXOSC7, RAD9A, SGO1, NSF, VPS25, TUBGCP5, PSMD11, RBM48, PRKRA, XRCC5, PPP1R2, EMC3, TIMM10, TRAIP, VHL, SHQ1, ACTR10, TNPO3, NDC1,
ACTL6A, SDHD, THOC3, MRPL10, RBAK-RBAKDN, MRPL45, CWF19L2, NELFB, GOLGA8K, STAT5A, EWSR1, NOL8, FBXO5, OR4K1, KRABD5, MRTO4, PPP4C, TMA16, SEH1L, CCNL1, PMPCA, GINS4, NUP88, RPL15, TAF7,
OSGEP, ELL, NOTCH2NLA, KANSL3, RPL18A, FAM86B1, NMT1, PSME1, ILF2, ATP5MF, NAA15, EIF2B2, RPL38, USP17L5, CEP131, SENP6, GTPBP4, LPA, AFG2A, GLE1, RTTN, TTC27, COX11, EEF1B2, MRPS21,
UTP3, MED22, CCDC59, NSA2, CHCHD1, CYCS, TBCB, PPIA, AKIRIN2, ELOA3BP, INTS4, THOC7, MED28, RBM4, TOMM40, ZNF407, OSTC, RBM17, MOK, CSE1L, EIF4A3, PGS1, MST1, CDK6, METTL16,
HMGN2, TOPBP1, PAM16, ZNF253, H2BC6, NAE1, FAM133B, GGTLC2, CNIH4, ZNF207, IMP3, CINP, TBCA, LIN54, CDC37, NBPF3, BARD1, CUL1, NUP54, GPN3, PRELID3B, NPAT, CYC1, CIAO2B, ATP6V1D,
RAC3, TICAM2, DCTN5, SERBP1, SLC39A7, YJU2B, TSPYL5, TARDBP, ACTR2, TUBGCP6, KANSL2, INCENP, ZNG1E, SOD1, GTF2A2, INTS7, DCTN3, TAF5, MAD2L1, PPIH, ALG2, RPE, NXF1, AQR, NUP85,
MNAT1, DPH3, BRF1, POLR3H, NPIPA1, ERCC2, INTS1, BCL2L1, PHF12, POTEG, POLR1B, TOP3A, WDR55, RBM19, NAT10, TUBGCP3, IRS2, AQP7, TAF1C, EEF1A1, NPB, PRPF4, POLR2F, HYOU1, MFAP1,
XRN2, CENPF, H3C13, IPO13, SRP14, CLP1, SEC16A, NDUFA6, IFITM3, RHOQ, MPHOSPH10, POLR2G, KIF14, SMG6, NUP98, ZBTB35, NRF1, CTDP1, KNL1, URI1, DDX11, AFG2B, SNRNP35, MCM3AP, HNRNPM,
UBE2I, MRGBP, SRFBP1, C19orf53, KAT8, BRCA2, RBBP4, TUBB8, USP5, SETD2, LINC02875, TPT1, CDC73, YAE1, IARS2, DBR1, NSMCE3, MRPS22, EPC2, PPAN, TARS2, MZT1, RPLP1, E2F6, PI4KA,
ROMO1, MED26, SNRNP40, GTF2E1, OIP5, DDX23, SUPV3L1, ZBED11, MRPL4, COPS8, EEF2KMT, WNK1, POLR3F, CCNB1, OR11H1, CBLN1, RPP14, CENPT, HSPD1, CPNE7, NOM1, GAPDH, TTF2, RAD51D, PLRG1,
PPP2R3C, RIOK1, ATP1A1, CEP135, RPS15, ZRANB2, EIF1, BOP1, RPAP2, ZNF468, CYP2A13, ANLN, EXOSC1, ACTR8, BANP, RNMT, MICOS10, SGF29, NOL6, SYMPK, MAX, ATP6V1G1, MED9, CENPX, SART3,
DDX19A, 729574, WDR46, POLD2, MTRNR2L8, SKA3, ATP5F1C, TUBG1, ARFRP1, GBF1, H2BC14, ABCE1, TAF8, PSMD12, RAD17, VPS51, REV3L, COPZ1, NDUFB4, NUP160, EPN3, NCAPD2, TUBGCP4, SEC61G, SNAPC2,
TSG101, EIF4A1, SRP72, YEATS2, TWF1, NUP155, USP8, ARGFX, EIF2B5, TRAPPC11, GNPDA2, EIF4G2, MRPL27, TPR, RBMXL1, MRPS11, ATP6V1E1, ELP3, PTPA, VPS28, MED1, CMTR1, TRNT1, LST1, ALG1L1P,
PAF1, ESS2, CHMP5, KLC2, DDX42, ELP6, INS, ARMC7, WDR77, SEPHS2, MIS12, KBTBD2, MRPL53, NBAS, CCNH, NUP35, IFITM2, WDR7, MTOR, EFL1, RIF1, NFYB, NDUFB6, CAP1, DR1,
RPS23, COG6, FDPS, HOXC10, GAR1, FRG1, UQCRQ, RAP2A, BCAR1, ATR, DHX33, ELP1, ELP5, PELO, MEIOC, WDR25, RPSA, ANAPC5, KPNA6, SUGP1, PPIL1, CTR9, ABHD11, MRPL49, ZNF574,
LTV1, UBA3, ZC3H8, MAT2A, CNOT9, MSTO1, GTF2E2, ILF3, UTP23, TBCD, SKA1, BDP1, WDR3, TBL3, CFDP1, PNN, PPP6C, HOXD11, PRMT1, VPS18, COPE, TAF10, UBQLN4, AGAP6, RFC4,
RPL36AL, RPS27, MED10, ZC3H18, PRRC2A, TBC1D3B, KRR1, MRPL38, NFKBIE, OR4N2, TIMCC, ZNF442, NUDT4, ARV1, COPS4, ORC4, FEN1, ARL4D, YY1, POLR1E, C17orf58, GEMIN6, SURF6, PSMF1, CSNK1A1,
ATL2, PFDN6, FRG2, TOMM20, SGPP1, RPL22L1, MRPL14, MYBL2, NDUFAF8, KAT5, ARF4, ZNF816-ZNF321P, ADSL, KRTAP5-7, ATP6V1C1, ARGLU1, HSD17B12, UBE2L3, ZW10, RPAP3, ETAA1, PSMD8, H2BC4, METTL23, SLC25A10,
UBE2O, NOL7, SLC39A10, DPY19L2, EIF4B, RRP7A, DNM1, RPS2, EXOSC5, EIF3F, POU5F1B, ACO2, LRRC37A3, UQCRFS1, ZACN, MED7, PPARGC1B, MED21, AATF, NSUN6, SMG7, COXFA4, PSMC1, LRATD1, KRTAP4-2,
HAMP, PDCD6, STX18, SART1, ASNSD1, MVK, EXOC3, XRCC3, ACTR6, RPTOR, BUD13, LETM1, ZNG1C, FAIM, TEX10, IFT70A, COG1, NDUFAF3, ARHGAP11B, RPL7L1, NUP107, KCMF1, SRD5A3, XPO5, LAMTOR4,
BOLA2, H2AC8, PYM1, HNRNPCL1, MRPS7, DHFR, RPN2, PPP1R7, H2AZ1, ISCA2, MRPL43, ZNF687, CNOT1, DIS3, PPP1R11, COX5A, EPOP, VARS1, GRB2, NSMCE1, COPS3, BRIP1, PHB1, TNNT2, CNOT2,
EFTUD2, YPEL1, TLN1, NCKAP1, SEC63, RPL34, SPDL1, RNF19A, MANF, SQLE, SAP130, SATB1, CNIH1, RAB4A, DENR, ATF4, OR7A10, RPL41, PCID2, CENPA, CRCP, SDHC, SETDB1, CRYZ, SMC5,
VMA12, MDM2, YEATS4, CSNK2B, SMARCE1, RBM42, SETD5, MSI2, NDUFB8, CCNK, TBL1XR1, TAMM41, FBXO28, POLR3E, DRG1, MOCS3, SLC9B1, LOC7795, DPM2, SETD1A, UBR4, NHLRC2, DNAJB12, SMG8, GOLGA6L1,
STRAP, CTU2, RAD51C, RINT1, CPSF3, OR4D2, METAP2, LCE1C, CYP27B1, NDUFS3, PES1, CHORDC1, PSMG2, FBXW12, SIN3A, DBF4, ANAPC13, FPGT-TNNI3K, SUMO2, RRP1, COX5B, SLC25A3, MEX3A, TMSB10, PABPN1,
BCAS3, NPM1, MT2A, KCNE2, HJURP, RPL17-C18orf32, GPS1, PIK3CA, HYPK, PALM, LSM4, ANAPC1, NDUFA11, TM7SF2, OR4F21, NFATC2IP, GSTT2B, 10896, LRRC1, MKRN1, URM1, ARIH1, PWP1, PSMB7, PDCD6IP,
RPN1, ZFP69B, TTI2, SLC6A6, PCSK9, CEP43, TBX2, MBTD1, MINDY2, PHB2, PGD, ATP5F1E, SPTLC1, PLGLB2, BRD4, SUGP2, TMEM97, MRPS34, ZFC3H1, C16orf86, ITGA9, BRK1, CCP110, UTP18, RNF14,
ASF1B, SPCS3, MAP1LC3B, DENND2C, PPIE, RHOA, IL12RB2, NUP62, STIMATE-MUSTN1, NOL12, GOLGA6A, TAS2R10, OR5K2, INTS8, NAPA

Cells: IMR-32 (Neuroblastoma Cell Line)
Setup: Timecourse, 21 Days
Phenotype: cell proliferation
